Organism: Mus musculus
Source: Enrichr library RNAseq Automatic GEO Signatures Mouse
Set type: genes differentially expressed between conditions of a GEO RNA-seq study

Up-regulated or higher (250):
Sh2d1b1 Gpd1 Pilra Amotl2 Abcc9 Mboat7 Ephb4 Tesmin Rflnb Flot1 Azin2 Ptges Pparg Agpat2 Fes S100a6 Ifitm6 Retn 6430548M08Rik Tgfbr3 Tcf7l1 Cldn1 Dram1 Trarg1 Slc22a15
Cyp4b1 Rogdi Siglece Apoc1 Sult1a1 Kpna2rt B3galt2 Fpr2 Agl Asprv1 BC100530 Bmp4 GM14548 Slc22a14 Sh3bp5 Slc4a8 Cfd Apoe Abcc1 Cdkn1c Cygb Rab3d Hrct1 Adhfe1 Gstm1
Kank3 Septin5 Timp4 Stfa2l1 Coxfa4l3 Depp1 Epas1 Sh3tc1 Pira1 Pim3 Flt4 Vill Fzd4 Mapkapk3 Serpinb1a Plppr3 Igf2 Mapk13 C1rl Tmem154 Tnfrsf1a Cited2 Rab7b Hopx C4b
Csf2ra Fzd1 Prom1 Dab2 Cybb Glt1d1 Lgals3 Ndrg2 Plp2 Fabp4 Alox5 Wfdc21 Hp Efhd2 Il11ra1 Id2 Slfn4 Gm10259 Fhl2 Gpi1 Lilrb4a Igsf6 Gys1 Ltbr Ncf4
Tmem63a Lasp1 Plpp3 Robo4 Chil3 Cdh5 Mark1 Ntng2 Glipr2 Gsr Phldb2 Egfl7 Pck1 Plin4 Ifngr1 Eng Atp8b4 Gng12 Sirpa Itgad Igfbp7 Pkp2 Spry1 Nid1 Mtus1
Evi2b Trf Tacstd2 Chrdl1 Podn Egln3 Sfxn5 Card19 Dhrs7 Foxd4 Tnfsfm13 Tmbim1 Pi16 Man1c1 Grem2 Adig Plscr2 Hgsnat Scrg1 Tbc1d2 Rnase4 Hmox1 Atp1a2 Dtx4 Plaur
Rorc Card9 Sema4a Stfa3 Lpcat4 Rab27a Cd68 Adgrg6 Mcemp1 Myo1f Gpr160 Stfa2 Nudt8 Plvap Dstn Adgrf5 Fgr Cidec Stfa1 Ltb4r1 Anxa1 Mfge8 Ppp1r1a Slc7a10 Synpo
Dlc1 Sort1 Vat1 Arhgap9 Pram1 Flot2 Adgrg3 Arrb2 Neb Ghr Id1 Anxa11 Slco2a1 Npr1 Lbp Lrg1 Fah H6pd Fst Rab11fip5 Flnc Fpr1 Prodh Lilrb4b Lipe
Abhd14b Alox5ap Acot1 Susd4 4930438A08Rik Alas1 Cd302 Aifm2 B4galnt1 Sema6b Clec4a2 Csta2 Kdr Spry4 Gm13453 Cxadr Map3k9 Tbkbp1 Spi1 Fbp1 Pisd Rgs19 Gas6 Acp3 C5ar1
Mgst1 Adamtsl3 Svep1 Anxa2r1 Ier3 Ugt1a7c Arhgap29 Gfi1 Gpihbp1 Cyb5r4 Vegfc Aldob Prelp Treml6 Stab2 Galnt15 Rasgrp4 Slc11a1 Pbx1 Cstdc4 Aatk Pam Cd5l Pygl Gadd45g

Down-regulated or lower (250):
Acmsd Adam33 Aff3 Aldh1l2 Apol11b Apol8 Arl5c Arpp21 Art4 Asb1 Atp1b1 Atp2b4 Azin1 Bach2 Bcl7a Bfsp2 Bglap Bglap2 Bglap3 Blnk Bmal1 Bmp1 Brpf3 Btg2 Btnl10
Btrc C1qtnf6 C330018D20Rik Capsl Carmil1 Cbx6 Cd24a Cd276 Cd72 Cd79a Cd79b Cdc25b Cdh2 Cecr2 Cemip Cenpf Cgref1 Chn1 Chst10 Chst3 Cmas Col11a1 Col11a2 Col13a1 Col15a1
Col1a1 Col1a2 Col22a1 Col24a1 Col2a1 Col5a2 Cpe Cplx2 Cpm Cpz Creb3l1 Cthrc1 Dck Dclk2 Depdc1a Dhcr24 Dhrs11 Dmtn Dnajb2 Dntt Drc7 Dusp14 Dusp2 Dyrk3 Ear1
Ear6 Ebf1 Edaradd Eif2ak1 Emid1 Enpp6 Entpd3 Epb42 Esco2 Fam167a Fam53b Fbln1 Fbn2 Fcrl6 Fcrla Fetub Fhod3 Fkbp7 Fmn2 Fn3k Fn3krp Foxo3 Fzr1 Gch1 Gfra1
Gja1 Gm12057 Gm16042 Gm45062 Gpr12 Gpr153 Gpr155 Grb7 Gypa Hace1 Hagh Hapln4 Hbq1b Ppox Herc6 Htra1 Iba57 Ifitm5 Ift140 Ighm Igll1 Iglv1 Il2ra Il33 Il4i1
Inhca Irf4 Irf9 Isg15 Isg20 Kazald1 Kctd14 Kdelr3 Kel Klhl12 Klhl25 Knl1 Lgr5 Lig4 Lipc Lpar3 Lum Lurap1l Ly6d Lynx1 Magee2 Mamdc2 Marchf3 Marchf8 Mlip
Mmp16 Mst1 Mtss1 Myef2 Myl4 Mzb1 Niban3 Cnp Nrip3 Nt5c3 Nxpe2 Oas3 Otub2 P2rx3 P3h1 Pafah1b3 Pitpnm3 Pla2g5 Plaat3 Plek2 Plekha2 Plod2 Pnma1 Pou2af1 Ppp1r15a
Ppp2r5b Prss35 Ptp4a3 Ptprcap Ptprs Rab3il1 Rad23a Rag1 Rag2 Rapgefl1 Rassf7 Rbm38 Rcor2 Rdm1 Rhoh Rnf123 Rsad2 Rsph9 Samd11 Sbk1 Sema3d Sema4b Serinc5 Serpinf1 Sfrp4
Slamf7 Slc12a3 Slc16a1 Slc16a10 Slc25a37 Slc30a9 Slc43a1 Slc4a1 Slc6a9 Slc9a2 Smox Smpd3 Smtnl2 Snx15 Snx22 Sorcs2 Sox4 Sox6 Sp7 Sparc Spib Spta1 Sptb Stambpl1 Stradb
Suox Tfrc Tifa Timp1 Tlcd1 Tmem108 Tmem200a Tmem45a Tmod1 Tnfrsf13c Tom1l1 Trim10 Trim59 Tspan33 Tspan8 Tubb2b Uchl1 Unc5b Usp18 Vangl1 Vpreb1a Vpreb1b Vpreb3 Yod1 Zdhhc14

Gene set: Cbx2 Osteoblastic Adipogenic Bones GSE112227 1
Study: GSE112227
